# CPC014 PC3 6H-wortmannin-10.0

Organism: Homo sapiens
Source: Enrichr library LINCS L1000 Chem Pert
Set type: genes differentially expressed after treatment with a drug or compound
Resource: https://clue.io/

Up-regulated or higher (103):
ABI2, ADAM23, ADCYAP1, ADD3, AGK, AGL, AKIRIN2-AS1, AKR1A1, ALDH1L1, ALDH3A2, ALG12, APOE, ARG2, ARHGEF10, ATF4, ATP2C1, ATP5F1D, ATP6V0A1, ATP6V0A2, ATP6V0E1, C11orf71, C1QA, C1QB, CA14, CADM4,
CAPN10, CEBPD, CEP76, CFH, CLIP1, CPD, CTSB, CTSL, DAPK1, DDX52, DECR2, DHRS12, DKFZP434A062, DNMT3L, DPM2, DRD1, DTX2, DUSP22, EPHA3, ERVMER34-1, FAM50B, FBLN1, FERMT2, FOXRED2, GALR2,
GCLC, GNAI3, GYS1, H2BC8, HIGD1B, HTR5A, IGF1R, IL22RA1, ITGB1BP1, ITGBL1, ITIH3, JPT2, KAZN, KBTBD11, KCNK5, KIF15, KNG1, KRT84, LDOC1, LINC00472, MAP2K5, MLEC, MOCS2, MVB12B, NALF2,
NFATC3, NOS3, NOX4, NR3C1, NR4A2, NRG1, NRXN3, PLCE1, PLXNB2, PPP1R7, PRCP, PREP, PROM1, PSMD9, PTK2B, PTMA, PTPN21, PTPRC, RTN3, SLC27A3, SMC1A, SUB1, TAF7L, VAMP2, VAV3,
WASHC3, WSB1, ZNF329

Down-regulated or lower (91):
- ABLIM1 (actin binding LIM protein 1)
- AGGF1 (angiogenic factor with G-patch and FHA domains 1)
- AHNAK (AHNAK nucleoprotein)
- AK2 (adenylate kinase 2)
- AKR1C1 (aldo-keto reductase family 1 member C1)
- AP3S2 (adaptor related protein complex 3 subunit sigma 2)
- ARF1 (ARF GTPase 1)
- ARHGAP35 (Rho GTPase activating protein 35)
- ARL1 (ARF like GTPase 1)
- ASMTL-AS1 (ASMTL antisense RNA 1)
- ATP6V0A2 (ATPase H+ transporting V0 subunit a2)
- BATF (basic leucine zipper ATF-like transcription factor)
- BBS4 (Bardet-Biedl syndrome 4)
- BGN (biglycan)
- BMP1 (bone morphogenetic protein 1)
- BMP7 (bone morphogenetic protein 7)
- C14orf93 (chromosome 14 open reading frame 93)
- C19orf53 (chromosome 19 open reading frame 53)
- CA5B (carbonic anhydrase 5B)
- CACNA1I (calcium voltage-gated channel subunit alpha1 I)
- CAPRIN2 (caprin family member 2)
- CBR3 (carbonyl reductase 3)
- CCL18 (C-C motif chemokine ligand 18)
- CCPG1 (cell cycle progression 1)
- CDK10 (cyclin dependent kinase 10)
- CHST3 (carbohydrate sulfotransferase 3)
- CLIC3 (CLIC family member 3)
- CLN5 (CLN5 lysosomal BMP synthase)
- CLPP (caseinolytic mitochondrial matrix peptidase proteolytic subunit)
- CNTRL (centriolin)
- COBLL1 (cordon-bleu WH2 repeat protein like 1)
- COL8A1 (collagen type VIII alpha 1 chain)
- COPB2 (coat protein complex I subunit beta 2)
- CREBBP (CREB binding lysine acetyltransferase)
- CSRNP2 (cysteine and serine rich nuclear protein 2)
- CYP27B1 (cytochrome P450 family 27 subfamily B member 1)
- DDX18 (DEAD-box helicase 18)
- DEPDC5 (DEP domain containing 5, GATOR1 subcomplex subunit)
- DHRS2 (dehydrogenase/reductase 2)
- DNAH17 (dynein axonemal heavy chain 17)
- DPP6 (dipeptidyl peptidase like 6)
- DSG2 (desmoglein 2)
- DYNLL1 (dynein light chain LC8-type 1)
- EED (embryonic ectoderm development)
- EIF4A1 (eukaryotic translation initiation factor 4A1)
- EIF4E2 (eukaryotic translation initiation factor 4E family member 2)
- EMP1 (epithelial membrane protein 1)
- EPB41L1 (erythrocyte membrane protein band 4.1 like 1)
- EPRS1 (glutamyl-prolyl-tRNA synthetase 1)
- ERAP1 (endoplasmic reticulum aminopeptidase 1)
- ERG (ETS transcription factor ERG)
- ERP44 (endoplasmic reticulum protein 44)
- FBXW4P1 (F-box and WD repeat domain containing 4 pseudogene 1)
- FIRRM (FIGNL1 interacting regulator of recombination and mitosis)
- FKBP4 (FKBP prolyl isomerase 4)
- GABRE (gamma-aminobutyric acid type A receptor subunit epsilon)
- GAL (galanin and GMAP prepropeptide)
- GDI2 (GDP dissociation inhibitor 2)
- GNAS (GNAS complex locus)
- GNG11 (G protein subunit gamma 11)
- GPX7 (glutathione peroxidase 7)
- GYG2 (glycogenin 2)
- HEBP1 (heme binding protein 1)
- HHEX (hematopoietically expressed homeobox)
- HLA-DMA (major histocompatibility complex, class II, DM alpha)
- HLA-DRA (major histocompatibility complex, class II, DR alpha)
- HLF (HLF transcription factor, PAR bZIP family member)
- HLTF (helicase like transcription factor)
- HOXA10 (homeobox A10)
- HS3ST1 (heparan sulfate-glucosamine 3-sulfotransferase 1)
- HSP90AB1 (heat shock protein 90 alpha family class B member 1)
- HSPH1 (heat shock protein family H (Hsp110) member 1)
- IFNA2 (interferon alpha 2)
- LINC01565 (long independently transcribed non-coding RNA 1565)
- MELK (maternal embryonic leucine zipper kinase)
- PRB1 (proline rich protein BstNI subfamily 1)
- PSMC6 (proteasome 26S subunit, ATPase 6)
- PSME2 (proteasome activator subunit 2)
- PTGER4 (prostaglandin E receptor 4)
- RFX5 (regulatory factor X5)
- RGS5 (regulator of G protein signaling 5)
- RXYLT1 (ribitol xylosyltransferase 1)
- SESN1 (sestrin 1)
- SH3BP5 (SH3 domain binding protein 5)
- SIRT5 (sirtuin 5)
- SLC38A2 (solute carrier family 38 member 2)
- SLITRK2 (SLIT and NTRK like family member 2)
- SPEN (spen family transcriptional repressor)
- STAT5B (signal transducer and activator of transcription 5B)
- TRPV6 (transient receptor potential cation channel subfamily V member 6)
- TSPAN4 (tetraspanin 4)
